# BAY 57-1293

Organism: Homo sapiens
Source: Enrichr library Proteomics Drug Atlas 2023
Set type: proteins whose abundance changes after treatment with a compound
Resource: https://www.nature.com/articles/s41587-022-01539-0

Up-regulated or higher (147):
- ACTG1 (actin gamma 1)
- ADAM11 (ADAM metallopeptidase domain 11)
- ADGRL1 (adhesion G protein-coupled receptor L1)
- ALDH1L2 (aldehyde dehydrogenase 1 family member L2)
- ANGPTL4 (angiopoietin like 4)
- ANKEF1 (ankyrin repeat and EF-hand domain containing 1)
- ANKRD39 (ankyrin repeat domain 39)
- ANP32B (acidic nuclear phosphoprotein 32 family member B)
- AP3M2 (adaptor related protein complex 3 subunit mu 2)
- AP4M1 (adaptor related protein complex 4 subunit mu 1)
- ASB7 (ankyrin repeat and SOCS box containing 7)
- ATP5IF1 (ATP synthase inhibitory factor subunit 1)
- BCKDK (branched chain keto acid dehydrogenase kinase)
- BCO2 (beta-carotene oxygenase 2)
- BCOR (BCL6 corepressor)
- BTBD3 (BTB domain containing 3)
- CCDC57 (coiled-coil domain containing 57)
- CCT3 (chaperonin containing TCP1 subunit 3)
- CCT4 (chaperonin containing TCP1 subunit 4)
- CDC42BPA (CDC42 binding protein kinase alpha)
- CERS6 (ceramide synthase 6)
- CFAP57 (cilia and flagella associated protein 57)
- CHKB (choline kinase beta)
- COL17A1 (collagen type XVII alpha 1 chain)
- COX16 (cytochrome c oxidase assembly factor COX16)
- CYP27B1 (cytochrome P450 family 27 subfamily B member 1)
- DENND5A (DENN domain containing 5A)
- DOLK (dolichol kinase)
- DUOX1 (dual oxidase 1)
- EEF2 (eukaryotic translation elongation factor 2)
- EIF4A1 (eukaryotic translation initiation factor 4A1)
- EIF5A (eukaryotic translation initiation factor 5A)
- ELF3 (E74 like ETS transcription factor 3)
- ELF4 (E74 like ETS transcription factor 4)
- ELOC (elongin C)
- ENC1 (ectodermal-neural cortex 1)
- ESAM (endothelial cell adhesion molecule)
- EWSR1 (EWS RNA binding protein 1)
- FABP5 (fatty acid binding protein 5)
- FAM171B (family with sequence similarity 171 member B)
- FAM241A (family with sequence similarity 241 member A)
- FANCL (FA complementation group L)
- FGD1 (FYVE, RhoGEF and PH domain containing 1)
- FKBP1A (FKBP prolyl isomerase 1A)
- FRRS1 (ferric chelate reductase 1)
- FTL (ferritin light chain)
- GAPDH (glyceraldehyde-3-phosphate dehydrogenase)
- GID4 (GID complex subunit 4 homolog)
- GLMP (glycosylated lysosomal membrane protein)
- GPSM2 (G protein signaling modulator 2)
- GREB1 (growth regulating estrogen receptor binding 1)
- GTF2IRD1 (GTF2I repeat domain containing 1)
- GUCD1 (guanylyl cyclase domain containing 1)
- H1-2 (H1.2 linker histone, cluster member)
- HMGB1 (high mobility group box 1)
- HNRNPA1 (heterogeneous nuclear ribonucleoprotein A1)
- HNRNPC (heterogeneous nuclear ribonucleoprotein C)
- HPCAL4 (hippocalcin like 4)
- HSH2D (hematopoietic SH2 domain containing)
- ICMT (isoprenylcysteine carboxyl methyltransferase)
- IGF2BP2 (insulin like growth factor 2 mRNA binding protein 2)
- INPP5J (inositol polyphosphate-5-phosphatase J)
- IP6K1 (inositol hexakisphosphate kinase 1)
- KDM3A (lysine demethylase 3A)
- KDM5B (lysine demethylase 5B)
- KIFC3 (kinesin family member C3)
- KMT2B (lysine methyltransferase 2B)
- LDHA (lactate dehydrogenase A)
- LIMCH1 (LIM and calponin homology domains 1)
- MDH1 (malate dehydrogenase 1)
- MSANTD4 (Myb/SANT DNA binding domain containing 4 with coiled-coils)
- MT1F (metallothionein 1F)
- MT1X (metallothionein 1X)
- MT2A (metallothionein 2A)
- MYBPC2 (myosin binding protein C2)
- NABP1 (nucleic acid binding protein 1)
- NDRG1 (N-myc downstream regulated 1)
- NEMP2 (nuclear envelope integral membrane protein 2)
- NIPA2 (NIPA magnesium transporter 2)
- NMU (neuromedin U)
- NOP10 (NOP10 ribonucleoprotein)
- OBSL1 (obscurin like cytoskeletal adaptor 1)
- OSGIN2 (oxidative stress induced growth inhibitor family member 2)
- PARK7 (Parkinsonism associated deglycase)
- PFKFB1 (6-phosphofructo-2-kinase/fructose-2,6-biphosphatase 1)
- PFKFB4 (6-phosphofructo-2-kinase/fructose-2,6-biphosphatase 4)
- PFN1 (profilin 1)
- PGAM1 (phosphoglycerate mutase 1)
- PHLDA2 (pleckstrin homology like domain family A member 2)
- PLAUR (plasminogen activator, urokinase receptor)
- PLEC (plectin)
- PPP2R5C (protein phosphatase 2 regulatory subunit B'gamma)
- PRDX1 (peroxiredoxin 1)
- PREX1 (phosphatidylinositol-3,4,5-trisphosphate dependent Rac exchange factor 1)
- PSPH (phosphoserine phosphatase)
- PTBP3 (polypyrimidine tract binding protein 3)
- QTGAL (queuosine-tRNA galactosyltransferase)
- RBM3 (RNA binding motif protein 3)
- REEP1 (receptor accessory protein 1)
- RP9 (RP9 pre-mRNA splicing factor)
- RPAIN (RPA interacting protein)
- RPL12 (ribosomal protein L12)
- RPL13 (ribosomal protein L13)
- RPL14 (ribosomal protein L14)
- RPL23A (ribosomal protein L23a)
- RPL27 (ribosomal protein L27)
- RPL28 (ribosomal protein L28)
- RPL3 (ribosomal protein L3)
- RPL35 (ribosomal protein L35)
- RPL36A (ribosomal protein L36a)
- RPL7A (ribosomal protein L7a)
- RPS20 (ribosomal protein S20)
- RTN3 (reticulon 3)
- RWDD1 (RWD domain containing 1)
- SBSN (suprabasin)
- SEL1L3 (SEL1L family member 3)
- SEMA4B (semaphorin 4B)
- SET (SET nuclear proto-oncogene)
- SIPA1L2 (signal induced proliferation associated 1 like 2)
- SLC16A3 (solute carrier family 16 member 3)
- SLC2A4RG (SLC2A4 regulator)
- SLC39A3 (solute carrier family 39 member 3)
- SNRPC (small nuclear ribonucleoprotein polypeptide C)
- SOD1 (superoxide dismutase 1)
- STMN2 (stathmin 2)
- SYNCRIP (synaptotagmin binding cytoplasmic RNA interacting protein)
- TACSTD2 (tumor associated calcium signal transducer 2)
- TCP1 (t-complex 1)
- TMC4 (transmembrane channel like 4)
- TMEM200A (transmembrane protein 200A)
- TMEM39B (transmembrane protein 39B)
- TPI1 (triosephosphate isomerase 1)
- UBE2W (ubiquitin conjugating enzyme E2 W)
- UBR7 (ubiquitin protein ligase E3 component n-recognin 7)
- USP27X (ubiquitin specific peptidase 27 X-linked)
- VSNL1 (visinin like 1)
- WSB1 (WD repeat and SOCS box containing 1)
- ZBTB12 (zinc finger and BTB domain containing 12)
- ZEB1 (zinc finger E-box binding homeobox 1)
- ZFP1 (ZFP1 zinc finger protein)
- ZNF14 (zinc finger protein 14)
- ZNF263 (zinc finger protein 263)
- ZNF274 (zinc finger protein 274)
- ZNF440 (zinc finger protein 440)
- ZNF761 (zinc finger protein 761)
- ZNF776 (zinc finger protein 776)
- ZNF845 (zinc finger protein 845)

Down-regulated or lower (149):
COL1A1 GKAP1 PALB2 ZHX3 ATOX1 POMP INTU NOTCH3 CEP68 CORO2A BCL2L12 P3H2 PALM3 CKM SLC35A3 GPRC5B ANKRD40 TCOF1 SYTL3 IGFBP5 NEK2 OPHN1 TYK2 F13A1 ZFAND6
SPOPL GRHL1 CSNK1G3 ZNF205 RPE CADPS2 IL13RA1 PPP1R2 CEBPZOS N4BP2L2 NKAPD1 PLEKHH2 REXO5 UBAP1 SLC16A6 SQSTM1 SGSH ERVMER34-1 RNF220 VEZT TNFAIP8 SLC66A2 GPANK1 TNFRSF12A SLC38A2
KCTD12 HGH1 TNKS2 DAPK1 AZGP1 KATNBL1 ZNF319 HCFC2 ZNF624 RNF115 CR2 CRIM1 LMCD1 USF2 F5 CCN2 EPB41L1 CLTA ARG2 CCN1 RAP1B ZBED2 ZG16B FBXO17 THBS2
ERO1B UBL5 CCNDBP1 SUPT7L BTG3 SNAP47 ARL4A KLHDC10 CHN1 CDC37 SOCS2 PLXNB1 IL6ST ANKRD22 FRMPD3 FBXW2 TIMP3 DTNA ROBO3 DUSP14 SHROOM3 TPM2 LGALSL YAP1 IKBKG
TRIM15 ISL2 CYB5A SLC16A7 SNX24 KCTD17 POLR2J SLC19A2 SLC6A8 LZTS1 PER2 COL14A1 PEA15 ZDHHC8 ZNF691 TRMO CYTH3 GPD1 ZRSR2 ABHD17C DEPDC7 PRAME TRO PAH ZSWIM3
BLOC1S2 GRID1 PRXL2B MERTK ABHD18 PEX19 FOXJ3 MYL3 MYL6 IPPK SPPL2B KMT5C RHOD PLEKHA7 CSGALNACT2 KDF1 MYH11 PHETA1 RPGR MPDZ ZNF12 HMCN1 ALS2CL GLRX5
